Organism: Homo sapiens
Source: Enrichr library LINCS L1000 Chem Pert
Set type: genes differentially expressed after treatment with a drug or compound
Resource: https://clue.io/

Up-regulated or higher (47):
ACSL1, DDIT4, COL4A5, SAT1, TSPYL5, ARID4B, CAST, SRGN, RARRES1, PTX3, SCUBE2, EIF3H, KIF20A, CAV1, HLA-E, LEPR, AXIN1, CLU, LIMCH1, ELF1, RND3, RREB1, LAPTM4B, SELENOP, AMFR,
SCGB1D2, SLC39A8, CRIM1, ABCG1, ADGRA3, CRISPLD2, NNMT, CYB5R2, GASK1B, DNAJC6, UTP14A, CEMIP2, MFAP3L, EPHX1, DNAJB6, HSPA1A, FTH1, TOMM20, GPRC5A, AURKA, AUTS2, HSPH1

Down-regulated or lower (75):
- ACAT2 (acetyl-CoA acetyltransferase 2)
- ACD (ACD shelterin complex subunit and telomerase recruitment factor)
- ADD3 (adducin 3)
- AEBP1 (AE binding protein 1)
- AKR1B10 (aldo-keto reductase family 1 member B10)
- AMDHD2 (amidohydrolase domain containing 2)
- ANO1 (anoctamin 1)
- ARL4C (ARF like GTPase 4C)
- ASPH (aspartate beta-hydroxylase)
- ATF3 (activating transcription factor 3)
- BTBD3 (BTB domain containing 3)
- CAMK2N1 (calcium/calmodulin dependent protein kinase II inhibitor 1)
- CDK1 (cyclin dependent kinase 1)
- CDKN1B (cyclin dependent kinase inhibitor 1B)
- CLCA2 (chloride channel accessory 2)
- CNIH3 (cornichon family AMPA receptor auxiliary protein 3)
- COL15A1 (collagen type XV alpha 1 chain)
- COXFA4L2 (cytochrome c oxidase hypoxia associated subunit FA4L2)
- CPE (carboxypeptidase E)
- DDB2 (damage specific DNA binding protein 2)
- DTL (denticleless E3 ubiquitin protein ligase adapter)
- ENO2 (enolase 2)
- ETV1 (ETS variant transcription factor 1)
- F2R (coagulation factor II thrombin receptor)
- FABP7 (fatty acid binding protein 7)
- FERMT1 (FERM domain containing kindlin 1)
- G0S2 (G0/G1 switch 2)
- GALNT6 (polypeptide N-acetylgalactosaminyltransferase 6)
- GGH (gamma-glutamyl hydrolase)
- GREM1 (gremlin 1, DAN family BMP antagonist)
- GSTA1 (glutathione S-transferase alpha 1)
- GSTM3 (glutathione S-transferase mu 3)
- H1-0 (H1.0 linker histone)
- HLA-DQA1 (major histocompatibility complex, class II, DQ alpha 1)
- HMGA2 (high mobility group AT-hook 2)
- IL1B (interleukin 1 beta)
- ITM2C (integral membrane protein 2C)
- KLF2 (KLF transcription factor 2)
- KLF4 (KLF transcription factor 4)
- LINC00342 (long independently transcribed non-coding RNA 342)
- LYZ (lysozyme)
- MMP1 (matrix metallopeptidase 1)
- MMP7 (matrix metallopeptidase 7)
- MTMR11 (myotubularin related protein 11)
- MYO1B (myosin IB)
- NREP (neuronal regeneration related protein)
- ORC1 (origin recognition complex subunit 1)
- PHLDA1 (pleckstrin homology like domain family A member 1)
- PLAT (plasminogen activator, tissue type)
- PLAU (plasminogen activator, urokinase)
- PLXDC1 (plexin domain containing 1)
- PON2 (paraoxonase 2)
- PTN (pleiotrophin)
- PTPRZ1 (protein tyrosine phosphatase receptor type Z1)
- RECQL (RecQ like helicase)
- RNF128 (ring finger protein 128)
- RRM2 (ribonucleotide reductase regulatory subunit M2)
- S100A7 (S100 calcium binding protein A7)
- SERPINB2 (serpin family B member 2)
- SERPINE2 (serpin family E member 2)
- SOX4 (SRY-box transcription factor 4)
- SYNE2 (spectrin repeat containing nuclear envelope protein 2)
- TMEM14A (transmembrane protein 14A)
- TMEM158 (transmembrane protein 158)
- TMSB15A (thymosin beta 15A)
- TNC (tenascin C)
- TOP2A (DNA topoisomerase II alpha)
- TP53I3 (tumor protein p53 inducible protein 3)
- TRIM9 (tripartite motif containing 9)
- TUBA1A (tubulin alpha 1a)
- UBE2C (ubiquitin conjugating enzyme E2 C)
- VAV3 (vav guanine nucleotide exchange factor 3)
- VCAN (versican)
- VEGFA (vascular endothelial growth factor A)
- WWTR1 (WW domain containing transcription regulator 1)

Set: LJP006 PC3 24H-radicicol-1.11
